Organism: Homo sapiens
Source: Harmonizome dataset LINCS L1000 CMAP Chemical Perturbation Consensus Signatures
Set type: small molecule perturbation
Association: gene-small molecule associations by differential expression of gene following small molecule perturbation
Measurement: gene expression by L1000 assay

Increased expression (301):
NR1H2, E2F2, ST6GALNAC2, APBB2, DYNLT3, KIF20A, CDC20, NLGN4Y, FGG, STARD5, PSTPIP2, HSPBP1, CRISP3, TESPA1, IL2, PPP1R11, HSD17B11, HS3ST3A1, EPHX1, RNF41, ZNF134, RAPGEFL1, ANXA9, RPS4Y1, C2CD2,
CIAO3, KCNAB1, CLCA2, KCNA3, CHMP2A, SRR, CDH18, LINC00667, RAG2, IL3, SP4, NLGN4X, ZNF204P, GABRA4, NOP53, ARL4A, ZNF460, ZNF264, FAM184A, OPA3, ERCC1, CCL16, CIAO1, TBL1Y, ERAL1,
INPP4B, BLTP3B, APOA2, TBL3, VSNL1, RRAD, FAF1, RIPK4, MATN3, KLF8, ZNF480, ADAM22, RBMY2FP, GP5, CRTAM, TBX4, ZNF287, PEX5L, IL12RB2, EXPH5, NME8, GARNL3, DUOX1, H1-2, GMPS,
PCSK2, AGTR2, PTTG3P, ZNF787, PADI3, EN2, ZNF586, HP, CALCR, ST6GAL1, PRG3, PAGE4, FBXO46, SSX2IP, FN1, PCDHGB6, CTDSPL, MAGEC3, RIPPLY3, CES1, CCDC69, ZNF571, TRPC1, APOM, TANC2,
NDUFA2, KIF3A, GNAL, MMP28, ACSM3, GYPE, PELO, RYR2, CDK5RAP2, SF3A3, AHCYL1, PRKG1, CRYM, TBC1D1, CLDN8, TMEM151B, PCGF1, NKX2-1, PAX4, DDX1, WNT2B, ZNRD2, SLC8A1, SERPINB13, MARK4,
ARL4D, JPH3, AFP, SLC25A21, SLC37A4, SLC6A15, FHOD3, TSEN34, LDLRAD4, FAM50B, ERC1, SCN2A, TTBK2, DIAPH3, ZNF593, SART1, S100A8, WDR74, RARRES1, PRMT1, PWAR5, U2AF2, HSD17B3, SYF2, SNCA,
CNKSR2, CMAHP, EPS8L1, LSM7, HPS1, ZNF580, CCDC81, RNF123, AMOT, WWC2, DPM3, FOXN2, SLC39A1, PDCD2, NR1D2, PIK3R1, FMO5, UBXN7, MRPS2, ANKRD36BP2, AAK1, CPN1, METTL16, ATRNL1, PRR14L,
PADI4, ZIC3, MTPAP, PDHA1, ZNF232, RARS2, UBAP1, F10, NDUFA3, NEK2, ZNF550, RPL36AL, SULT1E1, BBS1, MCF2L2, GMCL1, PPP6C, GABRA5, SEMG2, DRD1, COPZ1, ZNF304, KRT84, TMCO6, OSR2,
H3-3B, RAP2C, ACOX2, QRSL1, WDR33, BTN1A1, MAGEC2, CTNNBL1, TMEM185B, VPS11, DNAJC22, LRRC23, PIP5K1B, ZNF280D, ZNF154, RIMS3, DBP, C14orf93, MYEF2, ANKRD34C, NAT9, NAP1L2, WDR45, RASGRP1, PRSS16,
PRRC1, ZNF419, YJU2, PGC, CCL18, XRCC1, C19orf53, BTBD3, PRR15L, SZT2, SMAD5, DIPK1A, ZSWIM1, RPL13A, ZFY, LIG3, ZNF415, TRIM10, ERBB4, ETF1, GPSM2, CLSTN2, SLC1A6, PPP2R3B, TBX19,
ECHDC2, PSG9, RUSF1, ZNF324, ASCL3, DCTN4, NSUN7, MTMR7, PPP2R5D, ERAP2, IL9, TAF6, IFNG, AGBL3, DMAC2, MID1IP1, AFF4, MPHOSPH8, KCNJ12, GYPA, CADPS2, AIP, CORIN, CER1, FGR,
APOH, CFAP74, LGALS14, ZNF682, B4GALT6, GTF3C4, LSM14B, SEMA3C, FUZ, ZNF614, PIR, CALCOCO2, DEPDC1, ECI1, NUCB1, PLEKHA2, ZNF34, SMYD5, SNRPA, CDC42, IGFBP7, PRSS12, EFCAB6, NQO2, MCPH1,
PRPF31

Decreased expression (273):
CASP7, CD320, WASHC4, NFATC4, NOS3, CANT1, GSTZ1, APLNR, CD40, HSPA8, MT2A, CYRIA, AKTIP, DICER1, MMP3, TEX13A, FUT8, DHRS7, NUP107, DNAJC10, CDKN1C, NPFFR1, MYOD1, ADRA2A, RAB29,
MEOX1, TLR4, GRIK5, ABHD6, PREP, IFI30, BMAL1, WSCD1, P4HTM, PDGFD, EIF5, GRB10, EIF3F, HSP90AA1, GGTLC2, SST, ABCD4, ITGB2, CCNB2, MARCKSL1, IL32, NKX6-1, SWAP70, TRAF3, HUNK,
MADCAM1, SLC7A10, PFKL, LRCH4, DEFA5, DLG5, MT3, SPP1, MT1M, MARK3, CST8, MAP7, LMO2, CD180, PRSS50, MED13L, ICAM2, ARHGAP4, CALHM2, ADAMTS13, RRAS2, APLP1, MT1X, OSTF1, KLRG1,
SLC35E3, SPINK4, CXCL14, ACTR8, OPRL1, SIK1, SIX6, ADAMTSL2, PRSS1, RNF186, TCF7L2, SEC23IP, ADRB1, OSBPL8, CELA3B, CASP2, SLC25A20, CCR8, MUC2, INTS14, RCVRN, ZNF292, SCAMP2, TMEM106C, FHOD1,
SEL1L3, OR2H2, PDE1A, ARHGAP17, GGT5, NR1I2, CPB1, WRN, LDOC1, EVX1, GLRX5, RASGRP3, TAOK1, CNOT2, PDIA2, SRP54, CELA3A, SLC6A11, ARFGEF1, CLBA1, C1GALT1C1, GBX2, KCNIP1, TLL2, ATP4A,
LYL1, MYL6, SCG5, RHOF, EFCAB11, ITGB1, DYRK1B, PAIP1, MT1F, IL17B, NPHS1, GABRR2, CCT2, SYP, LRRC36, SLC16A8, KRT81, PTPRCAP, CLTB, CCR6, EMID1, CALCRL, ZFAND6, ANGEL1, CELA2B,
GOLGA5, CTRC, FAM90A1, MT1H, ACR, DNAJC12, BCORL1, WBP1L, POLR2B, AOC1, IGFALS, TCIM, SLC67A1-AS, TOX, PRPF4, NPPA, MYOM1, PNLIP, PITPNB, TIGAR, NDUFB2, DROSHA, CTRB2, STK17A, DENND3,
RAB3IL1, TTC28, SLC1A7, MIA2, HGFAC, TRIM21, ADAMTS7, EXOC7, TNC, NUDT9, MYLK3, PALB2, RAP1B, SLC12A3, IPPK, ETS2, ROM1, CDK2AP1, ROBO4, TMEM9B, DENR, OR10H1, GFAP, BPTF, DOK5,
NPAS3, TNFRSF1A, CCL11, KLK1, REG1B, VDAC2, HNRNPM, CD40LG, PPP1R16B, DEFA6, IL24, TSPAN14, CD6, WHRN, PRL, MARCHF5, KCTD17, NKX2-2, TESC, TRA2A, CLCA1, ZWILCH, HTR5A, SRGN, INSL4,
RALGAPA1, PHTF2, ANXA10, CDHR2, ANKRD2, PPP3CC, CHEK2, TMEM184B, COLQ, DCUN1D2, PCDH17, MT1HL1, SDC2, ZDHHC6, FAM53B, ARMCX6, XIC, BATF, SMPD1, TASL, ACE, PRUNE2, SLC35G2, HOXB5, WDR25,
PBLD, REG3A, SPON2, NPAS1, FA2H, PRRX1, ZNF117, ITIH4, TP53TG5, TNS4, PDCD1, MMRN2, MCAM, NUP42, SERPINH1, POMT2, ALOX5AP, ALDOB, AIRE, M6PR, TAF11, GPR135, HSPB8

Set: rifamycin-sv
